# MCF7 BMS-911543 10NM 24H

Organism: Homo sapiens
Source: Enrichr library Sciplex Drug Perturbation Signatures 2025
Set type: genes differentially expressed after treatment with a drug or compound
Resource: https://jaspar.elixir.no/

Up-regulated or higher (499):
ABAT, ACADM, ACADVL, ACTG1, ADGRG6, ADI1, AFTPH, AGAP1, AGFG1, AGR2, AHCYL2, AKAP1, AP1G1, AP1G2, AP2M1, AP3B1, APEX1, ARF3, ARFGEF1, ARFGEF2, ARPC3, ARPC4-TTLL3, ASPM, ASS1, ASXL2,
ATG13, ATP1B1, ATP1B3, ATP2B4, ATP5F1A, ATP6AP1, ATRNL1, ATXN10, ATXN2, ATXN7L1, BASP1, BCAS3, BCAS4, BCL2L1, BICD1, BRD2, BRIP1, BRMS1L, BTBD1, BZW2, CA12, CALCR, CALM2, CALR, CALU,
CANT1, CASK, CASP2, CBX5, CCDC12, CCDC93, CCNE2, CCNL2, CCT2, CD151, CD46, CD9, CDC27, CDC37, CDC42, CDC42SE1, CDC73, CDK7, CDKAL1, CDSN, CELSR2, CENPB, CHLSN, CHST15, CHSY1,
CIZ1, CLDN3, CLDN7, CLTB, CLU, CMIP, CNKSR3, COA1, COPA, COQ10B, CORO1B, COX6C, CRIP2, CST3, CTBP2, CTDSP2, CTNNBIP1, CUX1, CWF19L1, CYP1B1, CYRIB, DAD1, DAG1, DCAF7, DCTN5,
DDX39B, DDX5, DDX6, DENND1A, DEPTOR, DHX40, DMXL2, DNAJC5, DNMT1, DOCK4, DPP8, DSTN, DSTYK, DYRK1A, ECI1, EDEM3, EEF1B2, EFL1, EIF3K, EIF4E2, ELOVL5, ENO1, ENSA, ENTREP1, EPB41L2,
EPB41L5, EPCAM, EPS8, ERBB3, ERBB4, ERH, ESR1, EXOC6B, FAF1, FAM117B, FAM234A, FBXO34, FBXW11, FGD4, FLNA, FLNB, FOXP1, FRYL, FYCO1, GALNT11, GAPDH, GATAD2B, GINS1, GLRA3, GPAA1,
GPC1, GPR107, GPRC5A, GREB1, GSK3B, GTPBP4, H1-10, H2AJ, HERC1, HIF1AN, HMCES, HNRNPD, HNRNPR, HOOK2, IDH2, IGFBP5, IL17RA, ILF3, INSR, IPO4, IQANK1, IQSEC1, ITGB4, ITGB5, ITPR2,
IVD, JADE2, JARID2, JUP, KARS1, KAT6A, KAZN, KDM5B, KHSRP, KIF14, KIF23, KIF3B, KLHL36, KPNA1, KPNA2, KPNA4, KRIT1, KRR1, KRT19, KRT8, KRTAP11-1, LAMP2, LAPTM4B, LGALS12, LGALS3,
LLGL2, LMAN1, LMNA, LOC112694756, LPP, LRIF1, LY6E, LYPD3, LYPD6B, M6PR, MAD1L1, MAGT1, MAP2K5, MAP3K14, MAPK14, MAPT, MARK2, MAST4, MAU2, MAVS, MDH2, MDM2, MED13, MGAT5, MIGA1,
MKI67, MPRIP, MRPL10, MSH3, MTCL2, MTF2, MTRFR, MVP, MYDGF, MYL12B, MYL6, MYOF, NAP1L4, NBAS, NCAPD2, NDUFA10, NEBL, NEDD4L, NEDD8, NEDD9, NEK4, NEK8, NFE2L1, NFKB1, NFYC,
NIPAL1, NIPSNAP1, NPDC1, NPEPPS, NPRL3, NR4A1, NRCAM, NSD2, NUCB1, NUCKS1, NUFIP2, NUP153, ODF2, OGA, OS9, P4HB, PAFAH1B1, PANK3, PATJ, PCSK6, PDE7A, PERP, PGAP1, PHACTR2, PHF12,
PHIP, PHYKPL, PIAS1, PICALM, PIGN, PIGU, PITPNC1, PKM, PLCH1, PLEC, PLEKHA7, PLPPR2, PLXNA4, PLXNB2, PLXND1, PNKD, POC1A, POLR1A, POLR2L, PPDPF, PPIB, PPIF, PPL, PPM1D, PPME1,
PPP1CC, PPP1R12B, PPP2R2D, PPP2R5E, PPP4R3A, PREX1, PRKAR2A, PRKCH, PRKCSH, PRPF3, PRR11, PSMB6, PSMC2, PSMD1, PSMD2, PSMD7, PTEN, PTPN1, PTPN14, PUM2, PUM3, R3HDM1, RAB10, RAB2A, RABEP2,
RACK1, RAD9A, RAPGEF2, RBMS1, RCOR1, RECQL5, RER1, RGS12, RHOBTB3, RHPN2, RNASEH2A, RNF10, RNF115, RNF121, RNF19A, RNF43, ROCK2, RPL10A, RPL15, RPL18, RPL19, RPL23A, RPL28, RPL29, RPL30,
RPL31, RPL32, RPL36AL, RPL37A, RPL4, RPL7, RPL7L1, RPL8, RPLP0, RPLP1, RPN1, RPN2, RPS12, RPS15, RPS15A, RPS16, RPS17, RPS18, RPS19, RPS20, RPS21, RPS23, RPS29, RPS3, RPS5,
RPS6KA3, RPS8, RPS9, RRAS2, RRBP1, RSL24D1, RTN4, SAE1, SAP30BP, SARS2, SCAP, SCUBE2, SEH1L, SELENOI, SETD2, SEZ6L2, SFMBT2, SFPQ, SGCG, SHANK2, SIN3A, SLC19A2, SLC25A29, SLC25A5, SLC38A10,
SLC38A2, SLC39A6, SLC9A7, SMAD3, SMARCA5, SMG6, SMIM14, SMIM8, SNRPB, SNW1, SNX1, SNX29, SOS2, SP3, SPDEF, SPECC1, SPIDR, SPINT1, SQLE, SQSTM1, SSBP3, SSH2, SSNA1, SSR4, ST6GALNAC2,
STARD13, STAT3, STAU1, STC2, STK10, STOM, SYNGR2, TAF2, TAOK3, TATDN1, TBC1D5, TBX2, TCF12, TCF25, TDP1, TESK2, TET3, TFF1, TFF3, THOC7, TIAM1, TK1, TLK1, TMCO1, TMED10,
TMEM120B, TMEM160, TMEM170A, TMEM178B, TMSB10, TMTC2, TMX1, TNFRSF10B, TNRC18, TOB1, TOP2A, TPI1, TPT1, TPX2, TRIM28, TRIR, TSPAN31, TUBB4B, TUBGCP3, TXN2, UBA52, UBE2B, UBE3D, UBE4A, ULK1,
UPK2, USF2, USP13, VAC14, VAMP8, VEZF1, VGLL4, VPS13A, VPS13B, WAPL, WDR20, WSB1, YAP1, YLPM1, YWHAE, YY1, ZDHHC20, ZFAND3, ZFP36L1, ZMYM2, ZNF251, ZNF507, ZNF592, ZNF706

Down-regulated or lower (498):
OSBPL9, TET2, MAN1A2, PIK3C2A, USP3, RFX7, SUMO2, ICMT, EMP2, IFITM3, ABHD18, KIAA1217, ZNF609, HNRNPAB, VAV2, CEP290, NFATC2IP, MAML3, SRRM1, PUDP, CYFIP1, UBR5, UBC, CTSD, CDR2,
ISG15, RNASE3, LARGE1, PTPRF, FAM91A1, PHACTR4, FBXL18, SENP6, PMEPA1, CACNA1C, SLC35F5, PRSS23, EEF1D, LRBA, GPBP1, INPP4B, TTC3, ZBTB38, ZHX2, CEP350, MALRD1, ESCO1, CMSS1, USP11, SYNE2,
NRIP1, MDM4, COASY, CD24, MARCHF6, EIF4G2, TSC22D1, CAMK2D, BPTF, SLF2, GFRA1, HIF1A, CCT7, CPSF6, NFIB, PDS5A, MEIS2, NRDE2, MAGED1, AVL9, BTRC, FERMT2, TFDP2, RPL38, VMP1,
APPBP2, SYNJ2BP, CDK4, NACA, FARS2, MAN2A1, CSDE1, SDK1, PRKAR1B, MAP3K1, BIRC6, EIF2AK2, FAF2, ERGIC2, RPTOR, CABIN1, ABHD2, PKIB, MTREX, RILPL1, MUSK, ZNRF1, AOPEP, MAP7, NAV1,
NUTF2, LRMDA, DYNC1H1, RPS6, MANBA, NME4, XRN1, HIPK2, SPTLC2, YWHAZ, SRGAP1, TRA2B, ZSWIM6, ETV6, IFI6, AHNAK, NCKAP1, TAF15, CYB561, BTBD7, CBX6, GSE1, ERC2, TRIP12, SYTL2,
XBP1, TANC2, SART1, TGOLN2, PLCB1, SUPT3H, TCERG1, DCP1A, DENND4C, AK1, TTC6, CLDN4, SERINC5, SLC16A7, PPIP5K1, ORAI2, LRP10, RALGAPA2, ZFP36L2, XPO1, DROSHA, SLX4IP, PACS1, TOR1AIP2, HNRNPU,
NAA15, BLTP2, ELOF1, KANSL1, TTF2, SYT1, ATP6V0E1, TENM3, NCAM2, UBA2, WWOX, POLK, MMS22L, GLI3, BLTP1, NUMA1, MZT2B, SMC4, MTDH, MSI2, BMERB1, HSP90AA1, DNM1L, SULF2, POLA1,
ZFYVE16, KMT2C, TMEM165, UVRAG, MYCBP2, TNRC6B, DDX17, RPL5, SUMF1, RABEP1, TMED3, MGRN1, RSBN1L, ITPRID2, ZCRB1, CD81, CCNI, VIRMA, PLPP1, TBC1D9, HMGN1, MED13L, ITGB1, PRPF38B, SACK1H,
LPCAT1, EHBP1, HDAC2, TNKS2, PARP14, OLA1, ZFHX3, PEX26, SCAF11, GOLPH3L, PRPF40A, LETMD1, WDHD1, NCOR2, COL4A5, SEMA3C, DHCR7, CHD6, PCMT1, GLCCI1, DNAJC1, FMN1, NHP2, POGZ, NCOA3,
RPL35, EP300, HELZ, ACACA, SPNS1, DLGAP3, PHF14, HACD3, KMT2A, CLTC, SNX6, STAU2, NUP62, SON, RC3H2, ANKRD17, CFAP44, CCT5, PCNX1, REPS1, MAPKAP1, DDX42, NR2F2, BDP1, TMEM245,
TRIM33, PCDH7, GMDS, CCDC88C, BRWD1, DLG1, SPRED1, RBM15, TAF3, ARL15, RANBP17, CRYBG1, SND1, ILRUN, CAPZB, PARP1, SPIRE1, DOCK6, NELFCD, ATAD2, ABHD12, ARPC2, FOXO3, CANX, RAD21,
CHD1L, THRB, ATRX, GPC6, STARD10, TMEM87A, NRG3, UBE3C, ITM2B, KDM3B, KPNA6, PIK3R1, GATA3, BICRAL, ACVR1, BTBD9, NPM1, TRERF1, MAP3K20, WIPF1, PDIA4, RAB28, NEMF, NAALADL2, RMND1,
ADCY1, NPAS3, MAP3K5, PTPRK, PTMA, KYNU, FUT8, PFKFB3, SNX2, PRKDC, PDS5B, CUL5, IGSF3, FBXL20, GALNT6, SEPTIN7, TRIM14, PFKL, REV3L, TMEM117, ADGRL1, SLC9A1, TXNIP, ANKS1B, EIF4B,
APLP2, LGALS3BP, ADGRV1, TRIM56, CEP55, ERBIN, CRTC3, LNX2, MBD5, RAB31, H2BC5, ELP6, TRPS1, EIF3H, CAMK1D, RABGAP1, SCD, SMURF2, BCL2L13, ZMYND11, MORC2, BTN3A3, UBE4B, NDUFS1, GNAS,
CEP95, FAM174B, PGK1, LRP1B, SLC12A2, RNF24, JTB, RMND5B, NRP1, AUTS2, SET, TMCC1, AKAP9, VAV3, MLLT1, H2AZ2, DPY19L4, SLC25A24, SBF2, CLPX, EIF4G1, RNF130, SERPINA2, PTPRG, ICA1,
RAD23A, ADAMTS19, RPL39, TRIM37, THOC2, GAN, TGFB2, CCND1, RPL37, SH3BGRL, DSCAM, FANCI, ZFR, INTS6, PRKCE, SLC24A3, RNF168, FHIT, DCAF10, COBLL1, ZZEF1, ABI2, MTA3, TXNL4A, MARCHF7,
UBL4A, SLC25A36, RSF1, N4BP2L2, VCL, TCF20, SETX, CHD1, THRAP3, PRAG1, SERBP1, GRINA, ZIC1, NKTR, VAPB, MAP4K4, NSMCE2, TBL1X, NQO1, DAAM1, MCCC2, RNF216, PTGES3, MDN1, SIDT1,
HNRNPLL, CDYL, REST, SEC31A, SERF2, NCOA7, GOLGA2, SLC38A1, PALLD, NR6A1, HMGB1, ZNF627, ECHS1, SKA2, CELF1, THSD4, POLE, TASOR2, WDR59, HOOK3, CPA6, AKAP13, SEPTIN11, RNASE12, SLC35E1,
PPM1G, LSM14A, RNASE1, STAT1, NPNT, PARD3, UBN2, NIPAL2, TUBD1, GABPB1, OSBPL10, APBB2, EIF3A, RHOC, SIK3, XIAP, BMP7, NOTCH2, MAML1, SMYD3, GTF2I, SREBF2, MON2, GLG1, ATP11C,
SIL1, SLC7A2, HNRNPH1, UGDH, WAC, DSPP, IFI27, XKR6, SMARCE1, ATP9A, BMPR2, VPS13D, DPYD, RPRD2, PTPN11, AREG, RAP2C, ST8SIA4, MED12, ACTN4, UBTF, HIPK3, PLXDC2
